# NTRK3

Organism: Homo sapiens
Source: Harmonizome dataset LINCS L1000 CMAP CRISPR Knockout Consensus Signatures
Set type: gene perturbation
Association: gene-gene associations by differential expression of gene A following perturbation of gene B
Measurement: gene expression by L1000 assay

neurotrophic tyrosine kinase, receptor, type 3. This gene encodes a member of the neurotrophic tyrosine receptor kinase (NTRK) family. This kinase is a membrane-bound receptor that, upon neurotrophin binding, phosphorylates itself and members of the MAPK pathway. Signalling through this kinase leads to cell differentiation and may play a role in the development of proprioceptive neurons that sense body position. Mutations in this gene have been associated with medulloblastomas, secretory breast carcinomas and other cancers. Several transcript variants encoding different isoforms have been found for this gene. [provided by RefSeq, Jul 2011] (NCBI Entrez Gene Database, 4916)

Increased expression (249):
RPS4Y1, EIF1AY, KDM5D, S100A10, SOX9, DDX3Y, A2M, NID1, RAI14, SORBS1, GNAS, TFPI, GABRP, IGFBP5, SYNM, HOPX, MARCKSL1, VDAC1, RTN1, FGG, TUBB2A, PMP22, CEACAM5, PTGER4, SLC6A14,
OLFM4, IFI44L, ABCC3, CAST, DMD, CX3CL1, PRKCA, NR2F1, LCP1, APOB, VWF, SCD, NRCAM, BAG3, KCNN4, KIF20A, PLPP3, EEF1A2, USP9Y, CD320, PLXND1, HNMT, ORM1, SNX10, CDH1,
PAPSS1, FZD5, HS2ST1, APOC3, HEY1, LGALS4, CD93, TENT5A, TM4SF1, ZFP36L2, FMO2, DHRS7, CD36, TIMP3, NELL1, ITGA7, AGR2, MCTP1, WWTR1, HOMER1, KANK1, PLK2, TGM2, NFIB, CYFIP1,
DPYD, GBA1LP, TMEM158, NPY1R, COL21A1, SPINK2, MATN2, CDO1, LGR4, NETO2, TBX2, COL15A1, CPS1, TYMP, CDH5, ELP1, REG1A, TFF1, MMP12, MAP1B, COCH, HEY2, PNMA1, NQO2, TGFBI,
QKI, CHRDL1, TCTA, CEACAM1, FZD7, WASHC4, SUPV3L1, SERPINA1, CYP1B1, HSPB8, FOXF1, MSX1, FGA, CCNB1, YWHAB, DNAJB6, TTTY15, FCGBP, PDGFD, PTCH1, CD99, INHBB, GABRE, EDNRB, IVNS1ABP,
CNR1, AGT, TPSAB1, SPINK1, SRD5A1, ITIH2, NES, GATM, FABP4, ST6GALNAC2, SUB1, SCGB2A2, ID1, COL14A1, PLPP1, CXCR4, CCL2, ADGRG6, APOA2, REG3A, PPP1R3C, TSC22D2, MGLL, TRIB2, AHR,
SHB, ENOPH1, LMO3, ASPH, GPX3, TCN1, C4BPA, CAV2, LRRC8B, DMXL1, TUBB2B, RBPMS, KIF14, RBMS1, ELOVL2, PHLDA1, MIA, CCL21, LRP4, S100P, DCHS1, NELL2, ALDOB, EPAS1, FGF13,
PRSS8, MDFIC, SRPX, FABP1, NPTX1, GPM6A, PLCB4, PDE8B, MGP, OPN3, TAOK3, GIMAP6, ANOS1, CLIC3, RHOA, LYVE1, AOC3, BZW2, PPP2R5E, DPP4, FDX1, PLA1A, LIMCH1, TM4SF4, CFHR2,
LEPR, SMAD6, MAFB, COLEC12, AKAP7, DPY19L1, MET, PGAP3, ARL4A, ATP8A1, FOXN3, EFNA1, GALC, SCRG1, SLIT2, HEPH, KCNMB1, KRT17, GSTM3, FHL1, ELOVL5, COBL, GRB10, MAP4K4, IDO1,
CD200, MAGEA3, GAPDH, TIMP4, CD209, SIDT2, ZW10, EPS8, CD163, TUBA1A, WFDC1, EHBP1, PLVAP, APOD, DYNLL1, CD14, SFTPC, GPM6B, DHRS11, COL4A2, IGF2BP3, RBPJ, ADH1B, SRC

Decreased expression (250):
XIC, TXNDC9, STK10, CXCL8, ARID4A, COL11A1, NAT1, CSTA, WFDC2, MNAT1, ASS1, PRPF4, CDC20, SLC44A4, CEL, THBS2, HSPA1A, ESR1, TFPI2, IFRD2, CDC42, CTSK, SLC25A46, NPIPB3, TPM2,
BTG2, INHBA, LCN2, COL16A1, AEBP1, MMP9, UCP2, TPM4, HOXC6, AK1, SCG5, SPON1, TMEM45A, SULF1, MYL6B, LUM, NOX4, CILP, GUSBP3, COPS7A, KRT7, BASP1, ITM2C, EMX2, MT1E,
VOPP1, CA12, BEX4, SMC1A, MMP3, SLC38A1, GAS6, ZNF652, CA2, CFB, COMP, DHRS2, IL1A, DEFA4, NVL, FIS1, ASCL1, COL4A5, IL32, MICU2, WSB1, TIMM9, CACNA2D2, GSTP1, WT1,
DUSP5, SORBS3, CCL20, CTSS, SLC38A2, ACP5, TCL1A, SEMA3C, TNFAIP6, CXCL1, NUAK1, PFKM, CEP15, LRRC15, UNC50, MT1F, AMH, SPRED2, FAM107A, CDK14, C1QTNF3, DSE, TSPAN1, LSP1, LIPT1,
EIF5A, UBE2E1, LPXN, LTF, STEAP1, MFAP2, PRKACB, AMPD3, TAGLN, ZNF430, ZNF160, AKR1B1, RNF6, IPO13, KDM5C, LYPLA1, EIF4A3, HOXC10, RABGAP1L, SLC35A3, FUT8, ZMYM2, PREPL, INTS6, PLAUR,
EHF, CRABP2, EIF2S3, ZBED2, NQO1, GRAMD2B, MXRA5, ZNF117, GCH1, CCP110, ELANE, SFRP4, ZNF721, TCEAL9, PDGFRL, PILRB, SLC43A3, RETREG1, MTG1, PIP, GAS1, DYRK4, NEAT1, ERBB4, ZNF44,
CNIH4, THBS1, LTB, EPYC, SGCE, GPX1, FOLR1, HGS, ISLR, NBL1, PTK7, BANK1, CNTN1, DYNLT1, FRMD4B, IKBKE, MED13L, SCUBE2, RARRES2, PYCARD, TSPYL5, BPI, COL10A1, NAB1, TMEM260,
PTPN13, CDKN1C, PTK2, HBD, PCSK1N, SCGB2A1, UGCG, DMAC2L, UPK1B, SYNE3, CLGN, DNAJB9, IRF4, GFRA1, ZFPM2, GREM1, PUDP, MN1, COXFA4L2, CCN2, KRT5, GTF2H3, PAK1, EIF1AX, CYBB,
CEMIP, ARL3, MIR22HG, MMP1, CKS2, ODC1, SERPINB7, ARMCX1, HOXC4, ALOX15B, MPO, KHDRBS3, TMEM50B, PFN2, CITED2, TPBG, CCN5, GPNMB, CHGB, ZBTB18, EGLN2, ARMCX2, RNPS1, PIK3CD, ADM,
PXDN, NR4A2, SLC25A12, ORC4, PCLO, HLA-DRB1, CLEC11A, PCNA, IL6R, IGFBP2, HMOX1, KDM6A, DNALI1, ZNF91, PRRG4, NT5E, MSRB1, CD22, RSL24D1, CD74, BPIFA1, PEG10, MSL1, ESRP1, DCUN1D1

Link: https://ncbi.nlm.nih.gov/gene/4916
